Organism: Homo sapiens
Source: Harmonizome dataset DeepCoverMOA Drug Mechanisms of Action
Set type: drug perturbation
Association: gene-small molecule associations by differential expression of gene following small molecule perturbation
Measurement: protein expression by mass spectrometry

High expression (98):
COL18A1, COL12A1, DLST, COQ5, GREB1, CCNE2, GCSH, P4HA1, DEGS1, P4HA2, KDM3A, TPM4, B2M, TP53, H2AC18, PDK1, TNFRSF21, ZNF776, ADCK5, FUT8, IREB2, FN1, DCAKD, TNS4, PHLDA3,
TP73, JMJD8, NIPA1, ZYX, CHST7, STMN1, PLOD1, MANEA, TLE1, DUS4L, ZNF395, S100A4, KMT2C, GALNT14, SLC1A1, CHCHD2P9, TPM2, KCNN4, PLOD2, UBXN2A, PEA15, TFAP2C, ZNF337, NMRAL1, HOXB4,
TSR2, JUN, CCNE1, JPT1, TFR2, PECR, COQ6, TTC17, CCDC9, ZNF28, RRM2, MSRB2, JAG1, TPM3, PLEKHA2, GPRC5C, OLFML3, NRBF2, KDM4B, DOCK11, CNPY3, CFAP418, MISP3, EFHD2, PDP2,
TFAP4, CPA4, VCAN, DNAL4, PFKFB1, DLAT, ZNF714, ZNF397, BCAR3, COQ3, BET1, TACC3, HLA-B, HRH1, MAP4K4, KLK6, TSPAN5, SOX13, VSIG10, VSNL1, QTRT2, BPTF, ABHD5

Low expression (100):
KLHL23, NTHL1, CYP1A1, DNAH12, C7, MUTYH, SDHB, MNX1, CISD3, FECH, METTL17, FTH1, LIAS, ZG16B, CHAC1, PPAT, ELP3, HMCN1, PRIM2, ABHD4, NDUFS8, CNTLN, DDX12P, DDX11, FTL,
DEPDC7, NDUFS7, POLD1, ADGRF1, POLR3F, MLH3, FDX1, CIAO3, GMCL1, POLE, NDUFS1, NDUFS4, NDUFA12, PIP, ODC1, NDUFA7, NDUFA2, NR1D2, ETFDH, NDUFV2, GIN1, MRPS18C, DPH1, MT-ND1, SDE2,
TDG, SDHC, KLHDC8B, IFRD1, SLC43A2, ABRAXAS1, RTEL1, MAK16, ALKBH5, KMT5A, PSRC1, SLC39A11, CNTRL, SYTL3, ASNSD1, ZNF672, ACTMAP, CYP51A1, TBC1D14, CHRD, NDUFV1, CCN3, RPE, AKR1C3, MROH6,
B4GALT2, ENTPD7, CISD1, SPTA1, POLE2, ELP2, N4BP2L2, ARHGEF39, C9orf72, ALDOA, STC2, CDK5RAP1, UBL3, TNFAIP3, FAM161A, VCF1, BTBD7, GRK5, DUSP9, NDUFA13, ITGB8, RND3, AGPAT4, HMGCR, MOCS1

Gene list: 7,8-Dihydroxyflavone
Link: https://pubchem.ncbi.nlm.nih.gov/compound/1880
